Organism: Mus musculus
Source: Enrichr library RummaGEO DrugPerturbations 2025
Set type: genes differentially expressed after treatment with a drug or compound
Resource: https://rummageo.com/

Up-regulated or higher (1131):
Itpk1, Ppp1r3b, Lyar, Cdk1, Dsn1, Tnfaip2, Gtf3c4, Dclre1b, Pgam1, Sh2d5, Ahcy, Slc35f2, Gzmb, Stam2, Wdr12, Susd1, Stk39, Gfm1, Degs1, Tec, Slc14a1, Lif, Phlda1, Ywhaq, Traf3ip3,
Ppif, Endou, Nup107, Kif26b, Slc25a5, Tmem69, Ca4, Ly86, Hexim1, Cct5, Dhrs9, Camkk2, Slamf8, Cep85, Aqr, Nol11, Ntm, Arhgap19, Ripk3, Rrn3, S100a3, Neurl3, Icos, Ikzf3, Prss12,
Pik3cg, Ednra, Pinlyp, Slc7a11, Ak6, Eif4e3, Spmip11, Syt12, Calr, Arf6, Sirpa, Ciita, Lins1, Syk, Ggt5, Stx3, Hnf1b, Actg1, Xylb, Rexo2, Maoa, Map3k6, Il21r, Il24, Utp4,
Ctsk, Rhoh, Nop56, Ak2, Cux1, Egln3, Cd5, Ttc27, Cd53, Sec14l2, Acot11, Cd8b1, Hars1, Krtap3-1, Psmb8, Gprc5a, Gpkow, Tlr1, Cpne1, Pxdc1, Pfkp, Heatr3, Sting1, Olfm1, Immt,
Nsf, Ccn4, Il19, Krt34, Tacc3, Adap2, Kif2c, Il4ra, Steap4, Actl6a, Pitrm1, Ash2l, Rbm28, Ak3, Myo1g, Itprid1, Tnfrsf1b, Slc43a2, Map4k1, Gml, Mcph1, Ntrk1, Atp5mk, Gprc5d, Afap1,
Cdca5, Krt1, Rbp1, Slc9a9, Ca2, Orai2, Slc25a13, Tma7, Osm, Hspbap1, Stat1, Urb2, Col14a1, VENTX, Pdcd1, Smad1, Krtap11-1, Tpx2, Cps1, Pprc1, Spidr, Slc13a2, Nup210, Irf8, Samhd1,
Rap2a, Slc7a5, Spc24, Ifngr2, Usp3, Fanci, Ehd4, Prmt6, Desi2, Ippk, Sele, Cct3, Nde1, Adm2, Nasp, Ncf2, Cmas, Nfkbid, Cdhr1, C1qbp, Plrg1, Myc, Arc, Lcp2, Ppard, Tagln2,
Bend3, Smarcc1, S100a8, Lsm12, Morc4, Shmt2, Smox, Gng5, Trim25, Heatr1, Mcmbp, Rap1gds1, Aqp3, Clec4e, Trip13, Smap1, Ddx39a, Bri3bp, Nup98, Fubp3, Lrrc15, Chst4, Mrps22, Atg2b, Bak1,
Csf3r, Arl5c, Tph1, Pla2g4e, Aunip, Klhl6, Ska1, Snrpd1, Krt28, Ca13, Gpr15lg, Tcim, Cenph, Knop1, Tnfrsf14, Cd8a, Ttf2, Arid3a, Sdhd, Gpr35, Arrdc4, Nfe2, Coxfa4l2, Wdr1, Atp5pb,
Il10ra, Rnpep, Ldha, Adpgk, Slc39a14, Edem1, Comtd1, Lzts1, ZNF280B, Bloc1s2, Stc1, Krt16, Arhgap45, Kti12, E2f7, F10, Alox8, Cdca3, Msn, Txn1, Adamts15, Pgam5, Kcns3, Gjb2, Tmprss11d,
Shh, Bst1, Fastkd3, Aif1, Rasgrp4, Mefv, Golt1b, Ndufb5, Il17a, Wdr82, Pik3r6, Bccip, Cyp7b1, Ada, Ptch2, Hnrnpab, Metap1, Il27ra, Syt8, Ncbp1, APOBEC3H, Mybl2, Sla, Aldh1l2, Hspe1,
Junb, Dcph1, Rassf4, Cxcl12, Stim2, Pfkfb4, Pxk, Nfam1, Larp1, B4galt5, Depdc1b, Tcaf2, Mcm10, Ckap4, Lpcat4, Mab21l3, Gpr132, Cd101, Serpina10, Ppic, Xrcc5, Elavl1, Timcc, Galnt12, Mcemp1,
Slc2a3, Entpd3, Fpr1, Bub1b, Marcksl1, Srp72, Syt16, Sprr1b, Tnfaip3, Dclk3, Artn, Fanca, Mex3a, Basp1, Sorcs2, Ppfia1, Tnfrsf13b, Ceacam16, Ipo5, Mgst2, Chchd4, Bora, Etv4, Ccl17, Il1rl1,
Coxfa4, Acadl, Rassf10, Clca1, Zc3h12a, Fastkd5, Srsf7, Cxcr4, Acot7, Cdca8, Icam1, Lama1, Ralbp1, Slc20a1, Nsd2, Pla2g4d, Upp1, Birc2, Parm1, Hspa4, Gmnn, Nolc1, Tchh, Flt3, Atp5pf,
Fam167a, Cpox, Fes, Cwh43, Akirin2, Plac8, Il2rg, Mmp11, Polr1e, Vmp1, Hnrnpf, E2f3, Eif2b3, Memo1, Asns, Ndufab1, E2f8, Fgfbp1, Gpr37, Psmd12, Ampd3, Oxsr1, Gja1, Hbegf, Krt72,
Erc1, Tlr2, Dock2, Adgre1, Atp1b3, Hspa9, Thbd, Fam3d, Gdf11, Mrpl33, Spag5, Ppp4r1, Ints12, Vrk1, Rps6kb2, Clic4, Mmp25, Ccl22, Ncaph, Chi3l1, Adgrg7, Ccnyl1, Nup37, Nfasc, Abcb11,
Strip2, Fabp5, Otud7a, Plk2, Prim2, Krt82, Lipg, Tep1, Ccnb1, Tprg1, Atp23, Nup205, Ctss, Apobec1, H2az1, Mmp8, Bcl3, Ssrp1, Ehf, Pgap6, Procr, Alg8, Foxe1, Bdkrb2, Fermt3,
Lpo, Prss22, Tgm3, Tmem176a, Gjb6, Washc5, Plbd1, Stambpl1, Nfkbiz, Ints7, Uhrf1, Fam162a, Themis2, Gpd2, Khdrbs1, Serinc2, Naaa, Flt1, Hyou1, Fgr, Hnrnpc, Rab32, Phlda2, Stom, Hmgn1,
Itgam, Tmem125, Coch, Zmynd15, Il6, Rnf4, Mak16, Kctd1, Rab38, Cd300lf, Rptn, Egln1, Gpr183, Tchhl1, Sell, Nfe2l2, Col6a5, Dnah10, Mark3, Nol10, Ttc13, Pgcka1, ZNF7, Ppt1, Slc1a1,
Bcl2l15, Prdx1, Pitx1, Nars1, Krt73, Nup93, Fpr2, Cdc123, Isg20l2, Ube2d2a, Snx20, Itgal, Irx3, Ccnb2, Mrpl13, Trmt6, Ctse, Mcm6, Prss35, Kcne1, Msantd7, Slc2a9, Actg2, Elk3, Il18rap,
Cdh3, Ankk1, Plet1, Ankfy1, Col12a1, Il17f, Map3k14, Tfg, Kif18b, Atp13a4, Atp1a3, Gpr68, Hc, Nsun2, Ifng, Eme1, Fbp1, Dglucy, Tgif2, Zdhhc6, Hk2, Ccdc88b, Blnk, Atp5mj, Bnc1,
Mthfd2, F2rl2, RNASE2, Mrps33, Pawr, Sox7, Knstrn, Vangl1, Kcnk16, Luzp1, Crnn, Mpzl2, Amz1, Tmem50b, Ppp2r1b, Ppargc1b, Skap2, Ebna1bp2, Ptcd2, Klk9, Chek2, Ppm1h, Slc5a5, F7, Fat2,
Prmt3, Pik3r5, Adam12, Vamp3, Grpel2, Lsm5, Plk1, Il2ra, Uck2, Rsl24d1, Sde2, Aurkb, Traf3, Trpm8, Rwdd4a, Utp15, Polr3b, Blmh, Trpm2, Kcnab2, Suclg2, Tmprss7, Nckap1l, Srms, Arhgap30,
Aimp1, Ltv1, Entpd1, Col23a1, Ttc39a, Ywhaz, Sema4d, Stat3, S1pr3, Tars1, Irf1, Adgrf1, Actr3, Fcrlb, Renbp, Cdc25c, Fgd2, Cd52, Orc1, Rbm4, Steap1, Apbb1ip, Cytip, Sfxn1, Cdcp1,
Cdkn3, Lgmn, Tnfrsf21, Entpd7, Cd74, Lrrc4, Ticrr, Areg, Galnt6, Upk1b, Tirap, Ccr1, Cpne7, Prkab1, Tarm1, Apobr, Rrs1, Smndc1, Krt17, Ccr9, CKMT1B, Ctsc, Cct2, Rrm1, Kif20a,
Psma4, Rubcnl, Pla2g7, Pbx1, Gck, Slc18a1, Siah3, Krtap7-1, Cers3, Psrc1, Inpp5d, M6pr, Irak4, Prcp, Itgae, Lta4h, Rac1, Txnrd1, Trem1, Pgm1, Slc39a6, Plcg2, Fscn1, Grem2, Esd,
Cnot9, Ncapd2, Bhlhe40, Birc5, Slc5a8, Morf4l2, Hrob, Rbm17, Icosl, Rbp2, Slc25a42, Lurap1l, Snx12, Krt6a, Fhod3, Ncf1, Spib, Smpdl3a, Rexo4, Ddah1, Loxhd1, Ncbp3, Htr7, Mrpl19, Klk11,
Nono, Dlgap5, HLA-DOB, Itgax, Il36g, Sptlc2, Srp9, Rrm2, Ranbp1, Vegfa, Dcbld1, Pa2g4, Il1rn, Serbp1, Tnfsf13, Pcsk1, Galnt3, Ctbp2, Panx1, Ucp2, Mcm4, Gapt, Elf3, Gsap, Slc26a4,
Gch1, Sf3a3, Plekha7, Tom1l1, Srgn, Dsg4, H2ax, Ier5, Kif22, Arhgap4, Mfhas1, Ston2, Aoah, Ca12, HLA-DQA1, Krtap8-1, Pde4b, Piwil2, Mgat5b, Tpm4, Stx11, Nrros, Fetub, Trib1, Krtap16-1,
Prr9, Ubash3b, Vdr, Pak1ip1, Pla1a, Ccr7, Ccdc34, Rfc4, Pfkl, Prelid2, Slc7a8, Nudt15, Rnd1, Casp6, Krt6b, Gad1, Fzd6, Afg3l2, Arln, Specc1, Acss1, Slc34a2, Cenpn, B4galt1, Erh,
Nek6, Cycs, Mcoln2, Was, Arpc2, Adam8, Pgap2, Tgfa, Cmtm4, C5ar2, Ube2n, Slc37a2, Pak1, Nherf1, Pomp, Catsperz, Prr11, Foxp3, Tfdp1, Heg1, Slc16a3, Me2, Bdh1, Mcub, Ikzf1,
Rab24, Hrh1, Tnfrsf8, Pex26, Iars1, Btbd19, Klk14, Kcnip3, Ccne1, Smpdl3b, Dntt, Pgk1, Rpl36al, Kif3b, Prpf38a, Hpse, Mtap, Cd4, Rars1, Sack1a, Higd1a, Pcsk9, Strap, Slpi, Pdcd1lg2,
Kpna2, Palld, Parp8, Klk8, B3galt5, Tdp1, Rab44, Anp32b, Aldh5a1, Psmd14, Padi3, Lyn, Exosc8, Cks2, Mmp19, Cd244a, Mcm3, B3gnt7, Dyrk3, Tsnax, Socs5, Sfrp4, Cd300a, Irak3, Hck,
Cdca2, Dram1, Grip2, Ptges, Ephb2, Cpxm1, Fhl2, Gars1, F11r, Ywhah, Cd40, Nup50, Il12b, Nudt5, Ints10, Nrg1, Mapk1ip1l, Dennd2b, Vcl, B4galnt1, Tox4, Lcp1, Btk, Krt36, Ubash3a, Nfkb1,
Yars2, P2rx5, Slc39a8, Dmtf1, Mpp1, Nod2, Wfdc12, Tcp1, Mrps2, Pdia4, Ppp1r15b, Qrsl1, Fyb1, Ebi3, Xpot, Cct6a, Lmnb1, Ednrb, Otulinl, Fst, Slc25a48, Clec4d, Slc7a1, Acod1, Bin2,
Mthfd1l, Cldnd1, Ftsj3, Mrpl39, Ostn, Prss53, Lrat, Hdc, Timeless, Ak4, Dnase2b, Shtn1, Farsb, Bmp8a, Masp1, Rnaseh2b, Slc5a1, Thrap3, Cdc5l, Naa20, Coro1a, Hspa8, P4ha3, Myl7, Rcc1,
Uggt1, Wdfy4, Sap30, Syce2, Map2k1, Txndc17, Ptger2, Tgif1, Kdm1a, Klk10, Vav1, Sh3kbp1, Ddx31, Lima1, Pwp1, Gpx2, Plekhb2, Klk13, Fcer1a, Gstcd, Tes, Elf5, Nup88, Mphosph6, Atp1a1,
Ppp2ca, Zc3h12d, Fgf23, Cdca7, Dusp7, Gtse1, Timp1, Jaml, Sir2l1, Fmnl1, Mrpl51, Wdr36, Dnajc8, Csf2rb, Haspin, Cks1b, Eaf1, Rgs4, Coro2a, Tnc, Tdg, Kpnb1, Col13a1, Hspa14, Runx1,
Slamf1, Rad54l, Slc4a1ap, Brd7, Pitpna, Dusp6, Cfb, Mlkl, Gls2, Ctps1, Nppb, Scimp, Anapc1, Prkcq, Glrx, Pabpc1, Mcm2, Tcf23, Ccl19, Uba2, Pdap1, Jmjd6, Sox4, Hcls1, Calm1,
Cpsf4l, Tmem150c, Copb2, Dnmt3l, Eif4a1, Riox2, Tgm6, Il1b, Gpr55, Arhgdib, Tspan32, Hspa5, Cd24a, Plcb2, Prep, Hbs1l, Snrpg, Cd44, Dync1li1, Shmt1, Krtap17-1, Rcn1, Has3, Bfsp1, Tifab,
Glo1, Rad51ap1, Mat2a, Vsig8, Ext1, Krt27, Casp14, Exo1, Aldh1a3, Lgi2, Lcn2, Card9, P2ry14, Alx4, Racgap1, Selp, S100a9, Rbm45, Cenpa, Kdm5c, Capn2, Tnf, Lrrc8c, Ccdc137, Aqp9,
Sack1d, HLA-DMB, Ctla4, Kmo, Akna, Nlrc5, Stn1, Ciao2a, Slc5a9, Cd300lb, Ube3c, Slc16a1, Krtap15-1, Grpr, Myo16, Slc4a1, Cyp1b1, Sufu, Melk, Glipr1, Aurka, Pdia6, Gins1, Arpc5, Il1rl2,
Traf1, Itgb2, Wdr77, Ppm1g, Serpina9, Tacr1, Timm8a1, Erp44, Tmem132e, Nlrp3, Letm1, Mrpl18, Ube2c, Fyb2, Cxcl16, Barx2, Ska3, Sbno2, Prss16, Pkp4, Siah2, Actbl2, Lsm6, Fblim1, Abcc3,
Incenp, Hmgb3, Nek2, Serpind1, Lsg1, Lbhd1, Ndufaf2, Slc41a2, Ms4a7, Mbd2, Dusp2, Epsti1, Efl1, Lipa, Krt25, Rab31, Dnajb13, Acap1, Vsnl1, Cd6, Rad51, Ifnar2, Fbh1, Lypd1, Cth,
Sfrp1, Tfec, Myo1f, Ddx18, Cimap3, Kmt5a, Cstb, Foxm1, Ndc1, Socs3, Atp6v1b2, Igsf3, Slc2a1, Pinx1, Rwdd1, Snrpa1, Supv3l1, Krt35, Adam23, Aifm1, Runx3, Gclm, Rad23b, Cxcr2, Mcts2,
Cdc20, Tubb3, Mcm5, Psmd1

Down-regulated or lower (677):
A4gnt, Aatk, Abat, Abca4, Abcc5, Abcc6, Abhd12b, Abhd14b, Abhd3, Abi3bp, Ablim2, Ablim3, Abtb2, Acacb, Acadm, Ache, Ackr4, Acot12, Acot6, Acoxl, Acsbg1, Acsl6, Acsm1, Acsm3, Acyp1,
Adad2, Adamts14, Adamts3, Adamtsl3, Adcy1, Adcy9, Add3, Adgrb2, ADH1C, Adra1b, Aff1, Aff3, Agfg2, Ago1, Ago4, Agpat4, Agpat5, Agr3, Ahnak2, Aif1l, Akap12, Alb, Aldh6a1, Alox12, Aloxe3,
Amotl1, Angptl7, Ankdd1a, Ankrd24, Ankrd35, Ano8, Appl2, Aptx, Aqp2, Arhgap20, Arhgap44, Arhgef10, Arhgef26, Arhgef28, Arhgef37, Arl4a, Arnt2, Art3, Arvcf, Asap2, Ascl2, Asdurf, Astn2, Atp10b, Atp2b4,
Auts2, Axin2, Azgp1, Bbox1, Bbs1, Bbs2, Bcas1, Bckdhb, Bcl2l14, Bco1, Bdnf, Bhlhe41, Bhmt, Bicc1, Bmal1, Bmp2, Bmp4, Bmp8b, Boc, Brsk2, Btg1, C2cd2, C2cd4d, Ca11, Cabyr,
Cachd1, Cacng4, Calb1, Calcoco1, Camkk1, Camsap3, Capn9, Card14, Ca3, Cbs, Cbx7, Ccdc136, Ccdc149, Ccdc3, Ccdc88c, Ccl27a, Ccna1, Ccnd2, Ccni, Cd3e, Cd3g, Cd96, Cdh4, Cdkn1c, Cdon,
Cdr2, Cers5, Cfap300, Cfap57, Cfap70, Cgn, Chdh, Chrna1, Chrna3, Chrnb1, Chrnb4, Chst11, Chst3, Ciart, Cilp2, Cimap1c, Cited4, Cldn19, Cldn23, Clip4, Clmn, Clmp, Cnksr1, Cnmd, Cnnm1,
Cnst, Cobl, Col11a2, Col17a1, Col20a1, Col22a1, Col27a1, Col4a5, Col4a6, Col8a2, Col9a1, Col9a3, Coro6, Crat, Crebl2, Crispld1, Crlf1, Cry2, Cspg4, Cspg5, Ctnnbip1, Cttnbp2, Cyb5b, Cyp19a1, Cyp2w1,
D630045J12Rik, Dab1, Dapk2, Dapl1, Ddb2, Ddn, Diras2, Dkk3, Dlx6, Dmpk, Dpyd, Drp2, Dpysl4, Dst, Dusp15, Dusp18, Dync1i1, E4f1, Ebf1, Echdc3, Edar, Edn3, Efhd1, Ell3, Elmod1,
Elovl5, Emilin3, Emp1, Emx2, Entpd5, Entrep1, Hlf, Epm2a, Eps8l1, Eps8l2, Esyt3, Etnk2, Fam124b, Fam221a, Fam81a, Far2, Faxdc2, Fbxo2, Fcho1, Fech, Fermt2, Fgf13, Fgf18, Fgfr2, Flrt1,
Flt3l, Fmo5, Foxo1, Foxq1, Frem2, Frmpd1, Fry, Frzb, Fut1, Fxyd7, Gabra4, Gabrr2, Gal3st1, Gal3st4, Galnt15, Galr2, Gan, Gatm, Gdf5, Gdpd2, Gigyf1, Ginm1, Gjc3, Gk5, Glb1l2,
Gldc, Gm14569, Gng8, Gpam, Gpc6, Gpr157, Gprin2, Gramd1b, Gramd2a, Gria1, Grik4, Grm4, Gse1, Gsn, Guca2a, Gucy1a1, Gucy1b1, Hacd2, Hcn1, Hemgn, Hepacam, Hlcs, Homer2, Hoxa2, Hs3st6,
Hsd17b13, Hsd17b14, Hspa12a, Hspa2, Ifnlr1, Ift172, Ift20, Igf2, Igfbp5, Igfn1, Igsf1, Igsf11, Ikzf4, Il17rb, Il1f10, Il20ra, Il6ra, Inca1, Inf2, Insyn2b, Irs1, Itga10, Itih2, Itih6, Itm2a,
Itpr3, Itprid2, Izumo4, Kazald1, Kcna1, Kcna6, Kcnb1, Kcnc4, Kcne5, Kcng1, Kcnj16, Khnyn, Kif13a, Kif21a, Kirrel3, Klf10, Klhl13, Klhl14, Mafa, Kplce, Kprp, Krabd3, Krt15, Krt2, Krt23,
Krt24, Krt7, Krt78, Krt8, Lama5, Lcat, Lctl, Ldah, Ldlrad3, Lgr6, Lhfpl3, Lhpp, Limch1, Lingo3, Lmbr1l, Lmo7, Lonp2, Lonrf3, Loricrin, Loxl4, Lrch1, Lrp1b, Lrp4, Lrrc31, Lrrc45,
Lrrn1, Lrtm1, Lsamp, Ltbp4, Luzp2, Lypd2, Lypd6, Lysmd1, Lzts3, Maf, Mageh1, Mamstr, Marveld2, Mc2r, Mccc1, Mcu, Mcur1, Mdga2, Med4, Meis1, Meltf, Mesp2, Mgst1, Micu2, Mip,
Mlxipl, Mmd, Mmp28, Mn1, Mnmip1, Mocs2, Mpp2, Mpped2, Mpz, Mrc2, Mrtfa, Ms4a10, Msx1, Mt4, Mturn, Mtus1, Mxi1, Mycbp2, Mycl, Myh1, Myh10, Myh3, Myh7b, Myh8, Myl10,
Myoc, N4bp2l1, Naa11, Ncmap, Ndp, Nedd4l, Nell2, Neo1, Ngfr, Nhlh1, Nhsl1, Nnat, Nog, Npas2, Npbwr1, Npffr1, Npnt, Nr1d1, Nr3c2, Nt5c2, Ntrk2, Nup58, Nutf2, Nxph3, Nyap1,
Olig1, Optc, Osbpl1a, Ostn, Otogl, Otop1, Otud1, Oxtr, Paip2b, Palm3, Pank1, Panx3, Papln, Paqr5, Paqr6, Paqr7, Pcsk6, Pcyt1a, Pde1c, Pdzd2, Pdzk1, Pdzrn4, Peg10, Peli2, Peli3,
Perm1, Pex3, Pgrmc1, Phf24, Phldb1, Phospho1, Phyhipl, Pik3c2g, Plb1, Plcxd1, Plekha4, Plin4, Plin5, Pls1, Plxnb3, Pnkd, Pnma8b, Pou3f3, Pou4f1, Pou6f1, Ppara, Ppfibp2, Ppip5k1, Ppl, Ppp1r36,
Prdm16, Prdm8, Prf1, Prima1, Prob1, Prpf40b, Prr33, Prrc1, Prrg3, Prxl2a, Ptchd3, Pter, Ptgfr, Ptpdc1, Ptpn14, Ptpn21, Tns1, Pygo1, Qtman, Rab11fip1, Rab11fip4, Rab27a, Rab6b, Rad9b, Ranbp10,
Rapgef4, Rapgefl1, Rarres1, Rasgrf1, Rasl10a, Rec8, Reck, Reep6, Reln, Rflna, Rgcc, Rgmb, Rgs11, Rimbp2, Ripply3, Rlbp1, Rnf227, Rnf39, Rnf43, Rorc, Rp1, Rragb, Rspo1, Rxfp1, Rxrg,
S100b, Satb1, Sbsn, Sccpdh, Scin, Scml2, Scn3b, Scrt1, Scube1, Sdc2, Sdk2, Sec14l5, Sec31b, Sema3d, Serpina12, Serpinb13, Serpinb7, Sertad2, Sertad4, Sfi1, Sgsm2, Sh3gl2, Shisa7, Shisa8, SIAH1,
Sik1, Six1, Slc13a4, Slc16a5, Slc16a9, Slc19a3, Slc22a17, Slc22a4, Slc24a3, Slc25a23, Slc28a1, Slc2a12, Slc2a5, Slc31a2, Slc35e3, Slc38a3, Slc43a1, Slc46a2, Slc6a1, Slc6a2, Slc6a9, Slc7a6, Slc8a3, Smad9, Smco3,
Smim14, Snap91, Snx21, Sobp, Sorbs1, Spaar, Spart, Spock2, Spred2, Spry2, Srcin1, Srgap2, Srpk3, Sspn, Star, Stard13, Ston1, Stx1b, Styxl2, Susd5, Svopl, Sybu, Syngr1, Synpo2, Tacc2,
Tafa5, Tanc1, Tcaf1, Tcf24, Tesc, Tex2, Tfap2b, Tfr2, Tgfb2, Tgm7, Timp3, Timp4, Tlcd3b, Tmcc3, Tmem100, Tmem135, Tmem164, Tmem178b, Tmem184a, Tmem229a, Tmem35a, Tmem59l, Tmie, Tnfrsf19, Tnnt2,
Tns2, Tob1, Tom1l2, TP53BP2, Tppp, Trat1, Trim7, Trim71, Trmt9b, Trpc1, Tshr, Tshz2, Tspan18, Tspan6, Tspear, Tspyl4, Ttc8, Ttc9, Tuft1, Tulp2, Uaca, Ubxn10, Ucp1, Ugt8a, Uts2r,
Vamp2, Vat1l, Veph1, Vipr2, Vit, Vwa2, Wasf3, Wif1, Wipf3, Wnk2, Wnk4, Wwtr1, Xkrx, Xpc, Xylt1, Zcwpw1, Zfp3, Zfp385b, Zfp385c, Zfp462, Zfp467, Zfp503, Zfp579, Zfp652, Zfr2,
Zhx3, ZNF648

Gene list: GSE149880 2 V 3 TAMOXIFEN MOUSE
Study: GSE149880
